Gene set: Aldosterone-0.065 mg/kg in Saline-Rat-Heart-1d
Species: Rattus norvegicus
Database: Enrichr library DrugMatrix
Set type: genes differentially expressed in rat or human cells and tissues after a compound
Resource: https://ntp.niehs.nih.gov/drugmatrix/

Up-regulated or higher (298):
Abra, Acaa2, Acad8, Acadl, Acot13, Acox1, Adam10, Adamts1, Adprhl1, Adrm1, Auh, Alas2, Aldh6a1, Anp32e, Anxa1, Araf, Arf4, Arl2bp, Arl6ip5, Arl8b, Atf3, Atosb, Atp5f1c, Atp5mc3, Atp5pb,
Atp6ap2, Babam1, Bag2, Baiap2, Bckdk, Bdkrb1, Bfar, Bpgm, Bpnt1, Bri3, Btbd1, Bzw1, Bzw2, C1h19orf12, C1qb, C1qbp, C1qc, Calm2, Canx, Casq2, Cav1, Cblb, Ccng1, Ccz1, Cd36,
Cd63, Cdk11bl1, Chmp5, Ciapin1, Cidea, Cisd1, Coa5, Col4a1, Cox14, Cox15, Cox5a, Cpeb4, Cpt1b, Cpt2, Cs, Csrp3, Ctbp1, Ctsf, Cul3, Dab2ip, Dao, Dcn, Ddx6, Decr1, Depp1,
Dhrs11, Dlat, Dnpep, Doc2g, Dot1l, Dsp, Ece1, Echs1, Egln1, Emc10, Enc1, F3, Fam107a, Fam174a, Fam53a, Fat1, Fez2, Fh, Fhl1, Fhl2, Fkbp5, Folh1, Fth1, Fundc1, Gadd45a,
Get4, Gfm1, Gfpt2, Gnpat, Got2, Gpc1, Hadh, Hadhb, Hcfc1r1, Herc3, Hfe, Hnrnpa1, Hnrnpk, Hrc, Hrg, Hspb6, Hspb7, Id1, Ifngr1, Immt, Inhbe, Inpp5a, Ints13, Irf2bpl, Itgb1,
Itpr3, Ivns1abp, Jam2, Kiaa1191, Klc1, Klf9, Klhl41, Klhl7, Lamp1, Lamtor1, Larp4b, Ldb3, Ldha, Ldhal1, Lmcd1, LOC100125365, LOC120101643, LOC120102456, Lypla1, Lypla2, Lyve1, Map2k1, Marchf6, Mat2b, Mdh2,
Mfn2, Mgp, Mlip, Mlycd, Mpc1, Mrfap1, Mrpl16, Mrps7, Msl1, Mtch2, Mtmr2, Mtus1, Myh9, Mylk3, Mypn, Ndel1, Ndrg4, Ndufa5, Ndufb11, Ndufs7, Nexn, Nfe2l1, Nme2, Nnt, Nptn,
Nptxr, Nr0b2, Nsmaf, Obscn, Ola1, Pabir1, Pacsin2, Pacsin3, Palm2akap2, Pcca, Pcmtd2, Pde2a, Pdk4, Pdlim4, Pdp1, Per1, Pgam1, Pgap6, Pgk1, Phospho1, Plcd1, Pmpca, Pnpla2, Pofut2, Pola2,
Popdc2, Ppfibp1, Ppif, Ppp1cb, Ppp1r3c, Prkar1a, Prkar2a, Prodh1, Psmd2, Ptcd3, Pten, Ptgr2, Ptpn11, Rab5if, Ramp2, Rapgef5, Rbbp7, Rere, Resf1, Retsat, Rexo2, Rexo4, Rheb, Rhot1, Rnf10,
Rpl6, Rps8, Rrp7a, S100a9, Sdcbp, Sdhd, Sec11a, Sec31a, Sf3b2, Sh3bgr, Shb, Slain2, Slc16a1, Slc25a3, Slc30a9, Slc4a1ap, Snw1, Snx5, Sod2, Sorbs1, Sorbs2, Sparcl1, Srsf11, Stard7, Stat3,
Stradb, Stt3b, Sult1a1, Tacr1, Tcea3, Tcp1, Tcp11l2, Tek, Tfam, Tfrc, Timm23, Timp4, Tmcc2, Tmed10, Tmem14c, Tmem50b, Tmem65, Tnfrsf12a, Tnni3k, Tnnt2, Tns1, Tob2, Top1, Tpm2, Tpt1,
Trappc13, Tsc22d3, Tsen34, Tspan12, Txndc15, Txnip, Uba2, Ube2b, Ube2f, Ubl3, Ucp2, Uqcrh, Usp14, Vdac2, Vdac3, Vegfa, Vps51, Wapl, Wdr13, Wsb2, Xab2, Xirp1, Ywhah

Down-regulated or lower (302):
Acadm Acads Acta1 Acta2 Agl Akap17a Akr1a1 Akt1 Amfr Anapc11 Anpep Anxa5 Apoe Apoo Arid2 Armc10 Asic3 Atp1b1 Atp5f1a Atp5f1d Atp5mc1 Atp5po Bach1 Bag3 Bag6
Bckdhb Bola1 Bola3 Bsg Btf3 Btg2 Bud31 C20h6orf136 Calm3 Cavin2 Cavin3 Ccl6 Cdc42 Cdv3l1 Chst10 Ciao2a Ciao2b Ckm Clic2 Clic5 Cmbl Cog2 Col6a3 Copb2 Cops4
Cops9 Copz1 Coq10a Cox17 Cox6a2 Cox7a2l Cox7b Cox8b Crat Cryab Csde1 Csrp1 Cybc1 Cycs Dars1 Dcxr Ddc Ddi2 Dhrs7c Dlc1 Dnajc15 Dph3 Dpp7 Dram2 Dusp8
Eef1b2 Eef1g Eef2 Ehd2 Ehd4 Eif3g Eif3h Eln Etf1 Faap24 Fabp4 Fahd2a Fam162a Fbxo11 Fech Flna Fmc1 Folr1 Fos Gars1 Gbe1 Gja1 Gnb1 Gtf2h5 Gypc
Habp4 Hao2 Hectd1 Herpud1 Hikeshi Hk1 Hmgn1 Hopx Hprt1 Hspa5 Hspe1 Ibsp Id3 Ier2 Igfbp5 Itgb1bp2 Jtb Kcna2 Kctd1 Kgd4 Khk Klf4 Klf6 Lage3 Lama4
Laptm4b Ldhb Lgals1 Lix1l Lmod2 LOC690109 Ltap1 Ltbp4 Lyz2 Map2k5 Mcrip2 Mef2a Micos10 Mmp14 Mmp15 Mmp2 Mrpl15 Mrpl18 Mrpl27 Mrpl42 Mrpl45 Mrps16 Mrps23 Mrps25 Mrps33
Mrps35 Mrps5 Mybpc3 Myl3 Nap1l4 Naxe Ncoa1 Ndufaf8 Ndufb10 Ndufb5 Ndufb7 Ndufb8 Ndufv2 Nedd4 Nit1 Nlgn2 Nop53 Nop58 Nrbp2 Nrep Nsa2 Ntmt1 Nudt3 Nudt4 Park7
Pcbp1 Pck1 Pcsk7 Pdk1 Pebp1 Pecr Penk Pitpnb Pkig Pklr Plaat3 Plcg1 Plec Plpp3 Plpp7 Pmp22 Pmvk Pnrc1 Polr2i Postn Ppa1 Ppp1r14c Prdx2 Prkra Psma2
Psma4 Psmb3 Psmb7 Psmc4 Psmd12 Psmd6 Psme1 Ptgis Pth2r Ptp4a3 Pts Qki Rab3a Raly Ran Rangrf Rbis Rd3l RGD1561181 Rnase4 Rnaset2 Rnf7 Rpl10 Rpl10a Rpl12
Rpl21 Rpl23 Rpl29 Rpl32 Rpl39 Rps10 Rps11 Rps15 Rps17 Rps19 Rps20 Rps3a Rps6 Rpsa Rrad RT1-Da S100a16 S100a4 Samm50 Scn7a Scp2 Sdhb Selenop Selenow Serping1
Sert1 Sgcb Sh2b1 Skic8 Slc12a7 Slc25a4 Slc6a8 Slco2b1 Sln Smad5 Smtn Snapin Snx33 Sparc Spink8 St3gal6 Stmn1 Suclg1 Dst Swi5 Tbca Tbce Tceal9 Tcf4 Timp2
Tle5 Tm9sf2 Tmem126a Tmem134 Tmem222 Tmem38a Tnfsf12 Tnni3 Tpm1 Tppp3 Tprg1l Trappc2l Trim72 Tuba1b Tubb4b Txlnb Ube2g2 Ube2r2 Ubqln4 Ugp2 Uqcc2 Uqcrc2 Vps29 Wdr1 Xpo7
Ybx1 Zfp36l1
